# Neurons mtle kainic intracortical injection, PMC6936816 (Table1)

Organism: Homo sapiens
Source: Enrichr library Table Mining of CRISPR Studies
Set type: hits from tables of published CRISPR screens

Genes (132):
ACAN, ACVR1C, ADAM19, ADRA1A, AMOTL1, ANGPTL4, ANXA2, ATF3, BACH1, BAG3, BLNK, BTC, C2CD4B, CAPN3, CCN1, CCN4, CD34, CDH22, CDH4, CDK18, CDKN1A, CEMIP2, CGREF1, CLCF1, COL27A1,
CRISPLD2, CRLF1, CSRNP1, CXCL12, CYP7B1, CYS1, DGAT2L6, DRD1, DUSP4, ECHDC2, EGR2, EGR4, EMP1, EVA1B, FGL2, FNDC9, FOS, FOSB, FOSL2, FRRS1, GADD45G, GFRA1, GIPR, GPR3, HOMER1,
HSPA1A, HSPA1B, HSPB1, IER2, IFIT1, IGSF9B, INHBA, ITGA5, ITPKC, ITPRIP, KCNIP3, KDM6B, LBH, LHFPL6, MACROD1, MAPK4, MAPK6, MAPKAPK3, MEDAG, MEGF11, MIR132, NEDD9, NIBAN2, NPAS4, NPTX2,
ODC1, OGN, PAPPA, PARP3, PCDH11X, PDE6B, PEAR1, PIM1, PLCE1, PLK5, PLPP4, PMEPA1, PREX1, PROS1, PTGS1, PTGS2, PTX3, RARA, RASA4, RGS20, RGS4, RRAD, SAMD11, SAMD4A, SCD5,
SDC1, SERINC2, SIK1, SMAD7, SOCS3, SORCS3, SPHK1, SPP1, SPRED1, SRXN1, ST8SIA2, STK40, STXBP6, SULF1, SV2C, SVIL, SYNDIG1L, TGFB1I1, TIMP1, TLL1, TM4SF1, TNC, TNFRSF12A, TPBG, TRH,
TRIB1, TSPAN9, UCK2, VGF, ZBTB46, ZDHHC22, ZFP36

Study: PMC6936816
